Organism: Homo sapiens
Source: Enrichr library LINCS L1000 Chem Pert
Set type: genes differentially expressed after treatment with a drug or compound
Resource: https://clue.io/

Up-regulated or higher (32):
CDH1, CDH6, DDIT4, DEPTOR, FAM107A, FAM117A, FGFR2, FOXO4, FTH1, HLA-DMA, HPGD, HSPB8, IQGAP2, LCN2, MXRA5, NIPSNAP1, PBXIP1, PDZK1, PEG10, PER1, RAP1GAP, SALL2, SLC1A1, SPON1, ST6GALNAC2,
SULT1A1, SULT1C2, TMT1A, TPD52L1, TPP1, UCP2, WFDC2

Down-regulated or lower (18):
CDC20, TM4SF1, CSE1L, GPRC5A, DKK1, IFRD2, S100P, MAPKAPK3, MICAL2, CCN1, DLC1, PCNA, RRM2, CTNNAL1, CDCA4, GLIPR1, UBE2E3, PAICS

Gene list: LJP005 MDAMB231 24H-WH-4-025-1.11
